Screen: Cell-essential genes in KP-N-YN
Species: Homo sapiens
Database: BioGRID ORCS
Description: To identify gene hits at an FDR < 0.05, ORCS estimated FDRs for the CERES Avana dataset using customized gold-standard positive and negative sets of genes. The custom positive set included genes essential in at least 90% of cell lines in both the CERES Avana dataset (PMID:29083409) and the 10 lines included in Bertomeu et al. (PMID:29038160). The custom negative set included genes essential in zero cell lines from one of the two datasets and in <=10% of the other dataset.
Cells: KP-N-YN (Neuroblastoma Cell Line)
Setup: Timecourse, 21 Days
Phenotype: cell proliferation
Library: Avana (CRISPRn, knockout, Cas9)
Format: Pool, negative selection
Genes scored: 17670
Analysis: CERES
Hit criterion: Score.2 (FDR) < 0.05
Study: Meyers RM (2017), PMID 29083409

Hits (1236):
EEF2 RAN TBC1D3C PSMB3 RPL12 POLR2L CDCA8 PSMB6 WEE1 RPS20 PSMD7 RRM2 RPA2 CDC123 COPB1 SUPT6H PRPF19 BUB3 PCNA PSMA3 ANKLE2 RPA1 SNRNP200 POLR2J KIF11
CDC20 NFS1 CDC45 ORC6 RPL23 PSMA6 HAUS1 MED11 EIF2S1 SNRPB RPAIN RBM22 CDK1 MASTL CDC5L SAP30BP PRPF8 KPNB1 TBC1D3H CDC27 RPL37 NEDD1 PAFAH1B1 POLR2I DONSON
SNRPD1 PSMA1 RPL4 LSM2 RUVBL1 ESPL1 THAP1 RPL10A SFPQ AARS1 SNRPA1 BIRC5 RNPC3 POLE2 CDC7 RACK1 SARS1 SRSF2 PLK1 MMS22L SNRPD2 YRDC CCND1 CENPW SF3B4
PRIM1 RPS11 POLR2A SNRPE RPL11 EIF3A CDT1 HNRNPK SPC24 RBM8A RPL9 ETF1 SRSF3 MTBP GINS2 CHAF1B PSMB4 PSMD14 POLD3 PSMA5 CIAO3 MED30 CCT3 SF1 SF3A1
SF3B5 SMC2 GTF2B TUBGCP2 POLR2B SS18L2 TIMELESS PSMD6 WDR43 UBL5 RRM1 RPS29 RPLP0 SNW1 FAU DHX8 POLE DNAJC9 ANAPC2 PCF11 ANAPC11 RFC3 CHMP4B RAD21 SMU1
SNIP1 BORA PSMB2 SRSF7 SYS1 SUPT5H POLR2C EIF4A1 SF3A2 PSMB5 BUD31 PUF60 SF3B3 INTS11 SNRPF NCAPG TOP2A RSL24D1 TXNL4A PRELID1 LRR1 RBM39 PRPF6 RPS13 SF3B1
EIF4A3 MFAP1 COPB2 LYRM4 YKT6 PSMA7 RPS9 DDX41 RPS12 NIP7 PHF5A POLR2D PSMC6 RACGAP1 IK NUP205 NUF2 BUB1B RPL8 WDR82 RPL32 RPL19 RNGTT POLR2E HSPA9
RPL7A SF3A3 POLR2K CCNA2 RPS3A RPL27 AURKB MCM7 RFC2 CHEK1 H3C15 PRPF38A VCP ZMAT2 CKAP5 RPS8 CDC6 PSMC3 HAUS5 PPP1R8 COPA HNRNPC QARS1 XRCC6 RPL5
LUC7L3 PRC1 EIF5 RPL37A ISCU MIS18A PRPF38B DTYMK PSMA2 TSR1 TNPO3 PDRG1 ECT2 CPSF1 GBF1 CDC23 CNOT3 PRPF31 CIAO2B RPS3 BCLAF1 DDX49 CNIH4 DTL WBP11
KIN SPC25 YARS1 CHMP2A CHD4 NAA50 INCENP RPL6 HSPE1 TARS1 EIF3CL TPX2 SDE2 XAB2 ERH PMF1 SYF2 PSMC5 RPLP2 FCF1 PSMA4 EIF3G RPS16 KIF23 TICRR
CLNS1A SART1 ATP6V1B2 CWC22 GINS1 RPL14 RPL24 U2AF1 SLU7 EIF3I SNU13 DHX37 ST20-MTHFS RPS24 EIF3M POLR2F RPA3 SNRPG RPL31 RPL17 HAUS6 PSMD11 U2AF2 RCC1 SNRPC
ARCN1 RAD9A CTCF KARS1 MAT2A SRBD1 RPL18 H2BC11 NDC80 SMC4 ATP6V0C AKIRIN2 CHAF1A MAD2L2 GPN2 PSMD1 NUP93 ELL CCT4 NUS1 RUVBL2 TRMT112 RPS15A CENPK CHMP6
TMED7 ISY1 RPS19 UTP15 POLR3A CDC16 FMC1-LUC7L2 CDK7 EIF3B SCFD1 XPO1 SEC61A1 POLR1C CPSF2 POLD1 GPN1 PMPCB ORC1 SAE1 PSMD3 CRNKL1 MED8 FAM86B1 TAF6 RPS6
SLC7A6OS DDX27 RPL3 WDR75 EIF3E DYNC1H1 SMG1 RBM25 HSPA5 ECD MCM2 RPL23A PSMD2 CDAN1 DDX56 UBA2 PCBP2 MED17 ATP2A2 CLTC RPL27A DNAJC17 DDX11 HNRNPH1 TONSL
POLR2H POLR1A RPS14 BUD23 INTS9 JAZF1 NCBP2 EIF3H NOP56 ZNF830 OR4F4 EBNA1BP2 TANGO6 NSA2 TINF2 RPL15 SMC3 NOTCH2NLA ANKRD20A2P TUT1 TRAPPC8 RIOK2 SNRNP70 EIF2B3 NUTF2
POLA2 RPL35 GLRX3 RPS27A NRDE2 UBTF ELOB SRP54 EEF1B2 FBXO5 NPAT UFD1 SSU72 GUK1 MAK16 MRPL21 FOXD4 RPL13 SENP6 NSF VHL EFTUD2 RPS25 MIS18BP1 DDX47
SSRP1 CPSF4 RPL7 SIN3A NXF1 KRABD5 DHDDS PPP1R10 PSMC2 DUT SBNO1 MTREX PLA2G10 RBBP8 ISL1 COPZ1 RPAP1 TRAPPC3 ATP6V1A IFITM3 SRSF11 SMN2 PDAP1 AURKA INTS3
DYNLRB1 ATP6V0B SNAPC3 PAXBP1 NACA TICAM2 VPS41 DDX42 IPO7 SEC13 CENPN PRPF3 LSM7 PHB1 RPS18 NFYC VPS25 NOB1 SMARCB1 TUBGCP3 CHERP CIAPIN1 TFRC SNRPD3 NUP43
TSPYL5 TTK EXOSC4 TRRAP DYNC1I2 ARMC7 PPP2R1A CSE1L UQCRH ABHD11 PPWD1 RPS28 CSTF1 BRF2 PAF1 ZNF407 TRAIP RAE1 FIP1L1 SMNDC1 ALDOA RPP21 LTO1 POLR3H CCNL1
ZPR1 TCP1 SLC39A7 USPL1 POP5 RPS2 POLR3B IPO11 HAUS3 NIFK SF3B2 SDHD RPS17 PPP1R15B KANSL3 SBDS FBL NLE1 ZNF468 UTP4 SNRNP25 ATP6V1F EEF1A1 MED22 YJU2
PMPCA ZNF207 CDCA5 GNL2 RBMXL1 POLR3K STX5 WARS1 MARS1 RMP64 CCT2 DDX24 POLR2G COPG1 NUDT21 CDC42 DHX15 RRN3 EIF3D RAD17 RGPD6 HARS1 DAD1 HAUS4 MED4
PSMD12 SPCS2 BDP1 NARS1 SDHC NOL10 MED1 PELP1 GRB2 INS TRAPPC4 EXOSC2 UPF2 KAT8 PWP2 NUP85 CFAP298 MYC MCM4 RPL26 DNAJC8 METTL16 CLP1 UBE2M PCBP1
OSGEP FARSB SON TRAPPC1 PSMD4 SNRNP27 NOP10 POTEG TERF1 ZNF559 MYCN ZNF492 SEPHS2 POLD2 PRELID3B PFDN2 TAF7 PDCD11 GSPT1 RPLP1 PSMB1 SPDL1 MED10 PPP2CA ZNHIT2
DARS1 HIRA LSM8 UTP20 BYSL POLR1F PPIL4 EIF1AD URB1 CEP131 UPF1 NOC3L ALG11 WDR5 SMG6 EP300 RBM48 GRPEL1 TERF2 DDX23 VPS28 ALG14 DDB1 MCM5 CEP192
ZNF253 SEM1 KANSL2 CMTR1 RNPS1 BARD1 NOP2 CLSPN ATF4 NASP ROMO1 KRTAP5-7 DBF4 RPL38 UBR4 NUP133 CACTIN RPL34 SNAPC1 NVL YY1 SUPV3L1 AAMP GPX4 SMG5
NBPF3 YARS2 PTPA INTS4 MED9 NEDD8 NOP14 ACTR2 729574 SEC16A COPE TBCB AHCTF1 IRS2 GOSR2 ZNG1B PSMD13 SYMPK DBR1 PABPC1 RRS1 YBX1 RPP40 H2BC13 EEF2KMT
MANF NPIPA1 TUBG1 KCMF1 DRG1 FAM133B CENPT GPN3 BMS1 UBAP1 PABPN1 H3C13 YJU2B CHCHD1 ZNF317 ACTR8 SMARCE1 TXN TTC27 SRSF10 TOMM22 ICE1 RPL18A EIF3F DCTN6
ATR CCT5 EP400 EPOP MED6 URI1 HEATR1 RBAK-RBAKDN RPS23 DPAGT1 LINC02875 TUBGCP5 PSMC1 SNAPC2 MCM3AP PLRG1 ESS2 GAPDH EXOSC6 CUL1 RSL1D1 BCAR1 MDN1 TOMM40 SF3B6
MTOR BANF1 TOP3A RBM14 TUBGCP4 AQR SUPT16H RPAP3 PDCD2 USP36 TIMM10 RPSA PGS1 PRPF4 HYOU1 NDE1 SOD1 BRIX1 TAF5 INTS5 ZBTB11 CTNNBL1 NCAPG2 AQP7 RBM17
NUBP1 SGO1 MEPCE WDR77 MED26 ANAPC4 REV3L IFITM2 MST1 CCDC174 MVK NDUFA11 MRPS23 SNRNP35 PCM1 WDR1 H2AZ1 MRPS16 PSAT1 NOP58 RAB4A GINS3 POLR1E RRP15 TMED2
ACO2 RFC5 UBE2I NDUFS5 ZNF442 EIF2S2 ZMAT5 ANAPC5 RAD51 TSG101 ELP5 GTF2A2 DDX10 MRPL4 CHMP5 KLC2 TOPBP1 STAT5A MRPS21 CIAO1 SRRM1 ABCE1 DCTN5 GLE1 KNL1
ZNF816-ZNF321P TMEM127 EIF4G2 FAM25G ZNG1C DSN1 EXOSC8 TAF1C TBCC ZC3H8 NMT1 EMC3 CTDP1 CDK11A WDR55 UBC NOL9 NCAPD2 MOCS3 ARIH1 NUDT4 UBE2L3 DCLRE1B YWHAZ NPEPPS
STX18 RPL17-C18orf32 TRNT1 LSM3 GTF2A1 DDX54 MKRN1 PSME1 ZNF676 PPARGC1B LST1 RPS27 CSTF3 AHCY MED29 HSPD1 SPOUT1 RPN2 WDHD1 LPA NSMCE3 LSM4 EIF1 ARL2 STON1-GTF2A1L
GINS4 RTF2 CDC73 GSTT2B NFYB ATP1A1 SAP18 U2SURP LINC03124 NCBP1 OR5K2 RPAP2 LSM6 KRTAP4-2 BRCA1 BANP KIF14 WDR7 PGAM1 MYBL2 HYPK GTF2E2 NUP98 H2BC6 RANBP2
TARDBP CUL2 TNNT2 USE1 TIPIN NDUFB4 UTP11 EWSR1 NUP54 HINFP THOC5 MPHOSPH10 PC RPS7 CEP43 CNOT9 LRRC37B PPP1CA PRR5-ARHGAP8 HNRNPUL2 NUP214 CDK9 CNOT1 MRPL27 CRIPTO
TUBB SUMO2 CDK6 PKMYT1 EIF5A HLA-C NOS1AP SNAPC5 CRCP SPTLC1 TMED8 MICOS10 PCNX2 AGAP6 GTF2E1 EIF4E PPA1 PTPN23 VMP1 EXOSC3 EIF2B2 DENR MMS19 MED7 ELAC2
TMSB10 HMGB1 WDR12 SERF2 TPP2 GTF2F2 AIRIM TM7SF2 MAD2L1 RBM42 NOC4L TMT1A ATP5MF WDR74 RFFL EIF4G1 TAF8 HAMP COX17 MRPL53 TADA3 IMP4 MED18 BRD4 ARSA
ANAPC1 SMARCA4 GOLGA6L1 PSMC4 MTRNR2L8 SOD2 SASS6 RNF168 UQCRFS1 CENATAC RPN1 DHFR RBM28 DHODH RPL36 PCID2 NOP16 ADSL RAB11A USF2 ATP6V1G1 GATA3 PSMD8 CPSF6 PNKP
MED28 NHP2 GEMIN5 DDX55 SOX10 NDOR1 SPATA31A6 PYM1 TLN1 NHLRC2 TUBB8 COX6C MNAT1 TAMM41 THOC7 GTPBP4 DMAP1 WDR83OS CWF19L2 EIF2B4 YAE1 HMGN2 ZNF763 KLF7 MOK
POLR3E GSDMA LRRC37A3 HMGCR COPS8 CARS1 CCT8 KRI1 UBR5 CIT PPIA MRPL49 PRPF18 TTC1 PELO ANAPC13 STRAP VRK1 RABGGTB TOMM20 ZNF254 INTS1 TMA16 NAA15 COPS6
EFL1 XRN2 ZFC3H1 RPS15 NOL6 ARGLU1 NCAPH IPO9 COX7C SIGLEC14 NCKAP1 NRF1 HNRNPR EXOSC10 VARS1 ATL2 ATP6V1C1 NRBP1 RNF14 GGPS1 KMT5A PPIL1 RPTOR LCE1C INTS7
ALG1L1P PFDN6 ELP3 SGPP1 ZNF574 DHX16 TRAPPC11 PHAX KBTBD2 WDR25 PEDS1-UBE2V1 SRP72 CXXC1 RTF1 RUMY2 NUP153 RBM19 SEC61G DDX46 TRA2B EIF4EBP1 DPPA2 NMD3 PRRC2A PAM16
BRF1 RPE SYT15 KTI12 CCNK C19orf53 EXOC7 NUP62 ARL4D TREML2 PPM1E SDC1 ZRANB2 HAUS8 TTF2 RBBP4 POLE3 ARGFX RPF1 GGTLC2 ILF3 ATP6V1E1 HSD17B12 RFC4 SUGP1
SERBP1 SYNPO2L ATP5F1E ANKRD36 RPS21 GALP RPS5 ZFP90 COX5B RPL36AL RTTN LSG1 ABCF1 POU5F1B PEX1 EIF2B5 ABHD13 DDX19A MYO1H PFN1 CPSF3 INTS6 CEP152 SOCS3 OSTC
ELP1 RGP1 OR1E2 CHMP1A ELP6 PIK3C3 MRPL45 NTF3 RSAD1 RFC1 MPV17L DHX9 IMP3 PRKRA RHOQ ERVW-1 TIMM23 WDR88 CNOT2 EAF1 BUB1 MRPL33 CCDC86 PSMB7 GEMIN6
GTF2H4 ADCY3 ZGRF1 YEATS2 UBE2D3 TMEM167A USP37 MARS2 FERMT2 GPR61 SPMIP3 JMJD6 LRP8 THOC1 RSRC2 CDC25A ZNF382 NELFB IARS1 TIMM22 SLC25A10 ATP5F1B RABGGTA KRT10 PLK4
ADNP DDX51 CLPS SART3 GJA3 CCDC59 HNRNPCL1 EXOSC5 SDHAF2 BCAS3 WNK1 CCNB1 FGF10 CR1L ATP5MC1 SETDB1 RNMT BUD13 TACC3 WDR3 CAPZB SRSF6 XRCC5 KAT5 WDR18
WDR54 NBAS OGFR KCNA10 RAP2A GOLGA8K VMA22 NCOA4 UTP3 MATN3 NUP88 MRGBP RRP12 POLR1B USP8 POLR3F NFRKB CUL7 EAPP PHF12 NCAPD3 PPP4C CDC40 EIF3L KLHL11
PPY MIB1 CBLN1 HSPA8 CAP1 THOC3 TMEM258 COX5A MAPRE1 CYC1 SPATA31A5 EXOC2 NUP160 ME2 SIVA1 SLC9B1 ACTR6 TTI1 ERCC2 RPL29 UBE2O PSTK AP2S1 TXNRD1 HMGA1
KRTAP15-1 SNRNP48 CPAMD8 EPN3 FRG2 HNRNPU MMP25 COG6 PI4KA TSHB AP2M1
